Set: LJP006 SKBR3 24H-radicicol-3.33
Species: Homo sapiens
Database: Enrichr library LINCS L1000 Chem Pert
Set type: genes differentially expressed after treatment with a drug or compound
Resource: https://clue.io/

Up-regulated or higher (109):
P4HA1 SQSTM1 HSPD1 PFN2 EAPP DENND1B TUG1 HMGCS1 RBP1 HSPB8 GABARAPL1 DDIT4 PTPN13 FOLR1 BNIP3 DST CSRP2 ANKMY2 PLK1 ABCC5 KNG1 CRYAB CLDN8 ALDH8A1 PDZK1
HSPA6 CALR TMT1A FASTKD5 SORD MAFB PITX2 PVALB TUFT1 NEU1 GPC3 UCP2 SELENOP ATF5 QPRT BAG3 DNAJB2 AKR1C1 RHOBTB3 UBXN7 ZNF91 KIF14 KLF10 IGF2BP3 GAB2
SMARCA1 JMJD6 MIR22HG SFTPB UCHL1 SLC7A11 ERO1A CD163 ENPP2 ADM SLC2A3 RYBP HMGN3 H2BC12 SFTPD HSPA1A TIMP3 PPP2R3A DCUN1D1 NQO1 SC5D NPC2 AKR1C2 KEAP1 SLC5A3
SECISBP2L AKR1C3 DNAJB1 ATP6V0E1 MYO1B EMC3 CPVL NCOA3 TMEM41B SDCBP ABHD4 AURKA MAP1A HMOX1 FGG GLUL TGFBI OXTR DAB2 GLIPR1 ME1 G6PD FXR1 EPHX1 GFOD1
CEMIP ERBB4 DKK1 IDI1 FST EGF POLR2A COL4A3 PIR

Down-regulated or lower (122):
DUT, MCM4, AKR7A3, SYBU, CAD, NT5E, ELF3, MGP, CXCL10, PDE8B, CLDN3, EIF1AY, GPM6A, OSBPL10, IGHM, PYCR1, FCGBP, TNFAIP6, SPP1, DES, IER3, PDE4B, RTN1, TPM2, FAS,
NAP1L3, PBX1, IMPDH2, LRIG1, MTHFD1, INHBB, PNMA2, TLE1, OLFM4, ACTG2, CD24, PSMB9, MARCKSL1, PAQR4, CNN1, CAMK2N1, TMC5, CKB, RGS13, SNAP25, SPARC, DENND2D, PRSS2, SFRP4, LYZ,
NFKBIA, SOX9, CDC45, SPON1, KDM5D, MYC, DDX3Y, WFDC1, KCNMA1, GABRP, PLN, ARHGDIB, ASCC3, INHBA, COL8A2, VTCN1, TMPRSS3, SDC1, CCL5, LGALS4, ACSL5, LRRC17, GPD1L, CA12, FRZB,
PAFAH1B3, RPS4Y1, SUCLG2, AKAP1, MMD, TYMS, KLF4, MYH11, ID2, TKTL1, EPB41L4B, SORL1, ACADM, MARCKS, BHLHE41, TRIM22, NEDD9, ARHGAP29, SULF1, GRIA2, SERPINE1, DNAJC12, TLR4, COMP, PNP,
RARRES1, PXMP2, SLC39A14, SORBS1, KRT23, KRT81, PRKCH, CCN2, SCG2, TM4SF1, CSRP1, GALE, AMIGO2, CRIP1, PIK3R1, F12, PRKCD, AKAP12, LPCAT4, JAG1, MMP7, HES1
